Organism: Homo sapiens
Source: Enrichr library LINCS L1000 Chem Pert
Set type: genes differentially expressed after treatment with a drug or compound
Resource: https://clue.io/

Up-regulated or higher (165):
MAPRE3, AURKA, SLC19A4P, HSD17B11, ESR1, DICER1, FNBP1, AMZ2, ZNF586, EHD1, IGHM, DTNB, TPI1, HSP90B1, BMP7, CMAS, HADHA, TG, CDH3, ZXDB, GSC2, CA4, PPP1R9A, ANKRD12, HNF4G,
BCL6, FOSL2, CNTNAP2, ITGB3, PTMA, DCAF10, APEH, CYP46A1, MBNL1, CD81, CLOCK, KBTBD2, NR0B2, GTF2H2B, NR2F6, CCT8, TBC1D1, PRPF18, FBXO24, TRAP1, KAZALD1, ATG12, OSM, GAPDH, DIXDC1,
GOSR1, EPS8, MVB12B, INVS, AMIGO2, LMO4, FUT1, PMPCA, AMT, DCUN1D4, ALOX5AP, GUCA1B, ADRA1A, EOLA1, UBE3B, OXSR1, ITGA10, VWA7, ASPN, KCNN1, ANP32A, DUSP11, ASB4, MAP2K2, GUCY1B1,
CLN3, MPC2, NFATC3, TAF4, NR0B1, ARG2, NPBWR2, IGFBP1, CCND1, BDH2, HSPH1, NR3C1, ZNF451, BSPRY, UBQLN2, FAM234B, GNG5, MEIS3P1, RNF34, CDHR1, PTK2B, KIF15, TCP10L3, PTGES, HDAC6,
UNC93B1, CGGBP1, GFAP, HAUS5, MT1G, CTSB, ACSF2, ST3GAL6, ABCC2, TLL2, COL1A1, SMC1A, MPIG6B, MACF1, PMP22, ERLIN1, EP300, FOXC2, PNLIPRP2, HLF, ADCYAP1, TFPI, CCL25, ASRGL1, ENDOU,
HIGD2A, BTNL3, PPP6R1, TMEM97, PACC1, RFC2, CD4, PENK, CFH, MELK, FBXO9, CTF1, UBE2C, PMAIP1, RARB, KXD1, AQP1, NREP, NCR3, PNMA2, DPM2, PHGDH, MIS18A, CBX3, MTMR7,
URI1, FSCN1, BAZ2A, PAXBP1, ZWINT, AP2S1, WASHC3, ACAN, NBR1, IL16, ARHGEF3, KLHL26, KPNB1, PMS2P5, ACTG1

Down-regulated or lower (244):
ABCC3, ABHD3, ABHD5, ACAT2, ACKR4, ACOX1, ACSBG1, ACTR5, ADGRE3, ADO, ADSL, ADSS2, AGXT, AICDA, AKR1C1, AKT1, AKTIP, ALDH6A1, ANAPC5, ANKRD2, AP3D1, APBA3, APC2, API5, APOA1,
APPBP2, ARHGEF16, ARID5B, ARPP19, ASAP2, ASB8, ATF4, ATF7IP, ATP5MJ, ATP6V0A2, ATP6V1D, ATP8A1, ATXN2L, B9D2, BABAM2, BAHD1, BBIP1, BCLAF1, BLVRA, BTN3A1, C2CD2, CACNA1I, CADM4, CALD1, CALHM2,
CALR, CCDC88A, CCDC92, CCL22, CCT3, CD1E, CD28, CD40, CD47, CD55, CD7, CD84, CD86, CDC14A, CDC16, CDC25A, CDK19, CDK2, CDKL5, CDKN2D, CFLAR, CHD7, CHL1, CHRNA4, CLEC5A,
CLEC7A, CMPK1, CNOT3, CNOT4, CNOT8, COA1, COCH, COPB2, COPE, COPZ1, COX10, CPNE3, CPNE6, CPSF7, CRTAP, CSNK2A1, CSPG4, CTDP1, CTDSP1, CYB5R2, DAAM2, DAXX, DCK, DDX3X, DEGS1,
DEK, DFFB, DHX34, DNAH3, DNAJC9, DNM2, DNPH1, DOCK6, DPT, DUSP22, DUSP3, DUSP4, EGOT, EIF3M, EIF5A, EIF5B, ELMO1, ELOC, EMC9, ENOPH1, EPOR, EPRS1, EPS8L2, ERBB2, ERBIN,
ETV6, EVA1B, EYA2, FAIM, FAM149A, FAM163A, FAM224A, FDPS, FEV, FGFR1, FLAD1, FLJ20712, FNDC4, FTSJ1, FXR2, GABBR2, GADD45B, GALE, GALNT1, GDI2, GET1, GGA1, GH1, GINS1, GMNN,
GNAI3, GNL3L, GNPTAB, GOLPH3, GORASP2, GPRASP1, GRK3, GRN, GTF2A1, GTF2H5, GULP1, H2BC5, HEBP1, HIKESHI, HLA-DMA, HLA-DRA, HLF, HLTF, HMGCS1, HNF4A, HOXC5, HROB, IFI44L, IGF2R, IGFALS,
KDSR, KIFBP, KYAT3, LHCGR, LINC00574, LINC01565, LRRC41, LSR, LYRM1, MAPKAPK2, MFNG, NALF2, NIBAN1, NOS2, NOTCH1, NOTCH2, NPEPL1, NPR2, NR1H2, NT5DC2, NUP133, NUS1P3, OPLAH, OXA1L, OXCT1,
PECR, PGAP4, PHC1, PIGB, PLXND1, POP4, PPP1R14B, PRKACA, PSMD9, PSME1, PSMG1, PTK2, PTPN1, RAB27A, RADX, RAI14, RBMXL2, RECK, REEP4, RPA1, RPN1, RREB1, SATB1, SHB, SLC39A4,
SLC5A6, SLC75A1, SMYD3, SNX6, ST3GAL5, STAT5B, SUGCT, TANC2, TCAF1, TGFBR2, TMED10, TP53BP1, TRIM2, UGCG, WASF3, WNT7A, WSB2, XBP1, ZNF593

Set: CPC006 HA1E 24H-15-deoxy-?12,14-prostaglandin j2-10.0
